# 9hr metformin

Organism: Rattus norvegicus
Source: Enrichr library TG GATES 2020
Set type: genes differentially expressed in rat or human cells and tissues after a compound
Resource: https://toxico.nibiohn.go.jp/english/

Genes (125):
- Acyp1 (acylphosphatase 1)
- Ccdc6 (coiled-coil domain containing 6)
- Arrdc3 (arrestin domain containing 3)
- RGD1559600 (RGD1559600)
- Lama3 (laminin subunit alpha 3)
- Myo1b (myosin Ib)
- Bbs2 (Bardet-Biedl syndrome 2)
- Cgrrf1 (cell growth regulator with ring finger domain 1)
- Ddi2 (DDI proteasomal shuttling factor 2)
- Got1 (glutamic-oxaloacetic transaminase 1)
- Rfxap (regulatory factor X-associated protein)
- Pptc7 (protein phosphatase targeting COQ7)
- Cth (cystathionine gamma-lyase)
- Eif5b (eukaryotic translation initiation factor 5B)
- Fmo3 (flavin containing dimethylaniline monoxygenase 3)
- Fh (fumarate hydratase)
- Sgk1 (serum/glucocorticoid regulated kinase 1)
- Slc38a2 (solute carrier family 38, member 2)
- Akap14 (A-kinase anchoring protein 14)
- Psme4 (proteasome activator subunit 4)
- Agpat3 (1-acylglycerol-3-phosphate O-acyltransferase 3)
- Gpr146 (G protein-coupled receptor 146)
- Mafb (MAF bZIP transcription factor B)
- Fdps (farnesyl diphosphate synthase)
- Elapor1 (endosome-lysosome associated apoptosis and autophagy regulator 1)
- Crem (cAMP responsive element modulator)
- Dmrt1 (doublesex and mab-3 related transcription factor 1)
- Gbx2 (gastrulation brain homeobox 2)
- Mbnl2 (muscleblind-like splicing regulator 2)
- Coq8a (coenzyme Q8A)
- Dst (dystonin)
- Jam2 (junctional adhesion molecule 2)
- Ech1 (enoyl-CoA hydratase 1)
- Spice1 (spindle and centriole associated protein 1)
- Arpc4 (actin related protein 2/3 complex, subunit 4)
- Noct (nocturnin)
- Atp1b1 (ATPase Na+/K+ transporting subunit beta 1)
- S1pr1 (sphingosine-1-phosphate receptor 1)
- Kif21a (kinesin family member 21A)
- RT1-CE16 (RT1 class I, locus CE16)
- Pnpla3 (patatin like domain 3, 1-acylglycerol-3-phosphate O-acyltransferase)
- Sox10 (SRY-box transcription factor 10)
- Mcm10 (minichromosome maintenance 10 replication initiation factor)
- Slc22a5 (solute carrier family 22 member 5)
- Ppm1l (protein phosphatase, Mg2+/Mn2+ dependent, 1L)
- Acot2 (acyl-CoA thioesterase 2)
- Psat1 (phosphoserine aminotransferase 1)
- Me1 (malic enzyme 1)
- Eef1akmt2 (EEF1A lysine methyltransferase 2)
- Hsdl2 (hydroxysteroid dehydrogenase like 2)
- Impa2 (inositol monophosphatase 2)
- Vnn1 (vanin 1)
- Hacl1 (2-hydroxyacyl-CoA lyase 1)
- Mapkapk2 (MAPK activated protein kinase 2)
- Fabp5 (fatty acid binding protein 5)
- Fhip2a (FHF complex subunit HOOK interacting protein 2A)
- Tkfc (triokinase and FMN cyclase)
- Flcn (folliculin)
- Etnk1 (ethanolamine kinase 1)
- Slc13a4 (solute carrier family 13 member 4)
- Thrsp (thyroid hormone responsive)
- Wsb1 (WD repeat and SOCS box-containing 1)
- Golm1 (golgi membrane protein 1)
- Pklr (pyruvate kinase L/R)
- Cpt1a (carnitine palmitoyltransferase 1A)
- Acly (ATP citrate lyase)
- Hyls1 (HYLS1, centriolar and ciliogenesis associated)
- Ugt2b1 (UDP glucuronosyltransferase 2 family, polypeptide B1)
- Tet3 (tet methylcytosine dioxygenase 3)
- Camk1g (calcium/calmodulin-dependent protein kinase IG)
- Galnt4 (polypeptide N-acetylgalactosaminyltransferase 4)
- Fam222a (family with sequence similarity 222, member A)
- Scly (selenocysteine lyase)
- Pla2g12a (phospholipase A2, group XIIA)
- Veph1 (ventricular zone expressed PH domain-containing 1)
- Tpst1 (tyrosylprotein sulfotransferase 1)
- Nceh1 (neutral cholesterol ester hydrolase 1)
- Nudt4 (nudix hydrolase 4)
- Slc25a42 (solute carrier family 25, member 42)
- Ppm1k (protein phosphatase, Mg2+/Mn2+ dependent, 1K)
- Tsc22d1 (TSC22 domain family, member 1)
- Fasn (fatty acid synthase)
- LOC290071 (similar to T cell receptor V-alpha J-alpha)
- Gadd45b (growth arrest and DNA-damage-inducible, beta)
- Gys2 (glycogen synthase 2)
- Lysmd4 (LysM domain containing 4)
- Dab1 (DAB adaptor protein 1)
- Eci1 (enoyl-CoA delta isomerase 1)
- Akr1c3 (aldo-keto reductase family 1, member C3)
- Lss (lanosterol synthase)
- Acsl3 (acyl-CoA synthetase long-chain family member 3)
- Onecut1 (one cut homeobox 1)
- Klf3 (KLF transcription factor 3)
- Ak4 (adenylate kinase 4)
- Tsc22d2 (TSC22 domain family, member 2)
- Cars1 (cysteinyl-tRNA synthetase 1)
- Mgll (monoglyceride lipase)
- Cyp2a2 (cytochrome P450, family 2, subfamily a, polypeptide 2)
- Tob1 (transducer of ErbB-2.1)
- Hes6 (hes family bHLH transcription factor 6)
- Pcsk9 (proprotein convertase subtilisin/kexin type 9)
- Zfp207 (zinc finger protein 207)
- Nr5a2 (nuclear receptor subfamily 5, group A, member 2)
- Ppargc1a (PPARG coactivator 1 alpha)
- Mthfr (methylenetetrahydrofolate reductase)
- Cyp4f6 (cytochrome P450, family 4, subfamily f, polypeptide 6)
- Slc25a15 (solute carrier family 25 member 15)
- Gpt2 (glutamic--pyruvic transaminase 2)
- Nnmt (nicotinamide N-methyltransferase)
- Asl (argininosuccinate lyase)
- Cyp4a3 (cytochrome P450, family 4, subfamily a, polypeptide 3)
- C1qtnf4 (C1q and TNF related 4)
- Pcf11 (PCF11 cleavage and polyadenylation factor subunit)
- Pitpnc1 (phosphatidylinositol transfer protein, cytoplasmic 1)
- 2510039O18Rikl (RIKEN cDNA 2510039O18 gene like)
- Kdm6b (lysine demethylase 6B)
- Ptprf (protein tyrosine phosphatase, receptor type, F)
- Pspc1 (paraspeckle component 1)
- Igf2bp3 (insulin-like growth factor 2 mRNA binding protein 3)
- Entpd5 (ectonucleoside triphosphate diphosphohydrolase 5)
- Asns (asparagine synthetase (glutamine-hydrolyzing))
- Ampd2 (adenosine monophosphate deaminase 2)
- Thoc5 (THO complex subunit 5)
- Fam13a (family with sequence similarity 13, member A)
- Nek6 (NIMA-related kinase 6)
